Genes Down-Regulated In Oligodendrocytes Of R6/2 Vs WT PMID32681824
Homo sapiens, Enrichr library HDSigDB Human 2021

Study: PMID:32681824
Set type: gene signatures collected for Huntington's disease research
Resource: https://www.hdinhd.org/

Genes (143):
- PPP1R16B (protein phosphatase 1 regulatory subunit 16B)
- CD81 (CD81 molecule)
- BIN1 (bridging integrator 1)
- PCYT2 (phosphate cytidylyltransferase 2, ethanolamine)
- DOCK10 (dedicator of cytokinesis 10)
- FA2H (fatty acid 2-hydroxylase)
- PENK (proenkephalin)
- GNAO1 (G protein subunit alpha o1)
- TMEM178B (transmembrane protein 178B)
- PIK3C2B (phosphatidylinositol-4-phosphate 3-kinase catalytic subunit type 2 beta)
- SPOCK3 (SPARC (osteonectin), cwcv and kazal like domains proteoglycan 3)
- SLC24A2 (solute carrier family 24 member 2)
- ITCH (itchy E3 ubiquitin protein ligase)
- APOE (apolipoprotein E)
- SHTN1 (shootin 1)
- TUBB4A (tubulin beta 4A class IVa)
- LMTK1 (lemur tail kinase 1)
- KIF13A (kinesin family member 13A)
- CTNNA3 (catenin alpha 3)
- DAAM1 (dishevelled associated activator of morphogenesis 1)
- PHLPP1 (PH domain and leucine rich repeat protein phosphatase 1)
- MICALL1 (MICAL like 1)
- SOX10 (SRY-box transcription factor 10)
- ABLIM2 (actin binding LIM protein family member 2)
- FTH1 (ferritin heavy chain 1)
- GPM6B (glycoprotein M6B)
- TSPAN2 (tetraspanin 2)
- ST18 (ST18 C2H2C-type zinc finger transcription factor)
- CLMN (calmin)
- PRR5L (proline rich 5 like)
- OPALIN (oligodendrocytic myelin paranodal and inner loop protein)
- GJC3 (gap junction protein gamma 3)
- UGT8 (UDP glycosyltransferase 8)
- TMEFF2 (transmembrane protein with EGF like and two follistatin like domains 2)
- GAS7 (growth arrest specific 7)
- LITAF (lipopolysaccharide induced TNF factor)
- MBP (myelin basic protein)
- CLDN11 (claudin 11)
- ZDHHC20 (zDHHC palmitoyltransferase 20)
- MAPT (microtubule associated protein tau)
- PLEKHH1 (pleckstrin homology, MyTH4 and FERM domain containing H1)
- MAST3 (microtubule associated serine/threonine kinase 3)
- SYNPR (synaptoporin)
- ERBIN (erbb2 interacting protein)
- SHISA4 (shisa family member 4)
- MAL (mal, T cell differentiation protein (MAL blood group))
- FGFR2 (fibroblast growth factor receptor 2)
- FNBP1 (formin binding protein 1)
- TMEFF1 (transmembrane protein with EGF like and two follistatin like domains 1)
- MAP4 (microtubule associated protein 4)
- TMBIM1 (transmembrane BAX inhibitor motif containing 1)
- KIF13B (kinesin family member 13B)
- PAK5 (p21 (RAC1) activated kinase 5)
- TTYH2 (tweety family member 2)
- KIAA0930 (KIAA0930)
- SIK3 (SIK family kinase 3)
- MAST4 (microtubule associated serine/threonine kinase family member 4)
- ELOVL7 (ELOVL fatty acid elongase 7)
- CD9 (CD9 molecule)
- VMP1 (vacuole membrane protein 1)
- QKI (QKI, KH domain containing RNA binding)
- ZEB2 (zinc finger E-box binding homeobox 2)
- CSRP1 (cysteine and glycine rich protein 1)
- CKB (creatine kinase B)
- CA2 (carbonic anhydrase 2)
- TRIM2 (tripartite motif containing 2)
- UBE2E2 (ubiquitin conjugating enzyme E2 E2)
- PAK1 (p21 (RAC1) activated kinase 1)
- ASPA (aspartoacylase)
- PTN (pleiotrophin)
- MOG (myelin oligodendrocyte glycoprotein)
- GPR88 (G protein-coupled receptor 88)
- STMN4 (stathmin 4)
- FRMD5 (FERM domain containing 5)
- PLCL1 (phospholipase C like 1 (inactive))
- NKAIN1 (sodium/potassium transporting ATPase interacting 1)
- MAP7 (microtubule associated protein 7)
- ARHGAP23 (Rho GTPase activating protein 23)
- SRCIN1 (SRC kinase signaling inhibitor 1)
- KCNK13 (potassium two pore domain channel subfamily K member 13)
- TTLL7 (tubulin tyrosine ligase like 7)
- PHACTR1 (phosphatase and actin regulator 1)
- SLAIN1 (SLAIN family member 1)
- TRIM59 (tripartite motif containing 59)
- PRKCB (protein kinase C beta)
- MBNL2 (muscleblind like splicing regulator 2)
- MOBP (myelin associated oligodendrocyte basic protein)
- ANK3 (ankyrin 3)
- EPHB1 (EPH receptor B1)
- GNA12 (G protein subunit alpha 12)
- MAG (myelin associated glycoprotein)
- NKAIN2 (sodium/potassium transporting ATPase interacting 2)
- GAB1 (GRB2 associated binding protein 1)
- RAP1A (RAP1A, member of RAS oncogene family)
- PDE10A (phosphodiesterase 10A)
- PCP4 (Purkinje cell protein 4)
- SYNJ2 (synaptojanin 2)
- SYTL2 (synaptotagmin like 2)
- LIMCH1 (LIM and calponin homology domains 1)
- PEX5L (peroxisomal biogenesis factor 5 like)
- PLS1 (plastin 1)
- ADCY5 (adenylate cyclase 5)
- ST6GALNAC3 (ST6 N-acetylgalactosaminide alpha-2,6-sialyltransferase 3)
- KCNAB1 (potassium voltage-gated channel subfamily A regulatory beta subunit 1)
- KIRREL3 (kirre like nephrin family adhesion molecule 3)
- PDE8A (phosphodiesterase 8A)
- CDC37L1 (cell division cycle 37 like 1, HSP90 cochaperone)
- NBAS (NBAS subunit of NRZ tethering complex)
- RNF220 (ring finger protein 220)
- PHLDB1 (pleckstrin homology like domain family B member 1)
- SCD (stearoyl-CoA desaturase)
- FRMD4B (FERM domain containing 4B)
- APLP1 (amyloid beta precursor like protein 1)
- PLP1 (proteolipid protein 1)
- TTLL5 (tubulin tyrosine ligase like 5)
- RCBTB1 (RCC1 and BTB domain containing protein 1)
- ATP2B1 (ATPase plasma membrane Ca2+ transporting 1)
- PACRG (parkin coregulated)
- CDH20 (cadherin 20)
- GRM3 (glutamate metabotropic receptor 3)
- YPEL2 (yippee like 2)
- APP (amyloid beta precursor protein)
- SPAG5 (sperm associated antigen 5)
- PRICKLE2 (prickle planar cell polarity protein 2)
- EFNB3 (ephrin B3)
- MYO1D (myosin ID)
- PLEKHG1 (pleckstrin homology and RhoGEF domain containing G1)
- ANO4 (anoctamin 4)
- PTPRD (protein tyrosine phosphatase receptor type D)
- PTGDS (prostaglandin D2 synthase)
- INF2 (inverted formin 2)
- PACS2 (phosphofurin acidic cluster sorting protein 2)
- SMAD7 (SMAD family member 7)
- GRIK1 (glutamate ionotropic receptor kainate type subunit 1)
- SCN4B (sodium voltage-gated channel beta subunit 4)
- CDK19 (cyclin dependent kinase 19)
- IL33 (interleukin 33)
- EPN2 (epsin 2)
- RTN4 (reticulon 4)
- MAGI2 (membrane associated guanylate kinase, WW and PDZ domain containing 2)
- PDE4B (phosphodiesterase 4B)
- MSANTD3-TMEFF1 (MSANTD3-TMEFF1 readthrough)
- XRCC6 (X-ray repair cross complementing 6)
